# BRD-K13533483_-666_HEPG2_6.0_h_10.0_um

Organism: Homo sapiens
Source: Harmonizome dataset LINCS L1000 CMAP Signatures of Differentially Expressed Genes for Small Molecules
Set type: small molecule perturbation
Association: gene-small molecule associations by differential expression of gene following small molecule perturbation
Measurement: gene expression by L1000 assay

Increased expression (45):
1060P11.3, ADIRF, ATM, AZU1, C6orf62, CEACAM5, CEACAM6, CLIC4, CSTA, CXCL11, DNAJB9, ELANE, ESRP1, FKBP14, GUSBP3, HBB, HEPH, HERPUD1, HSP90B1, HYOU1, IDO1, IKZF1, ISG20, LCN2, LMO3,
MAP7, MT1E, MT1G, MT1H, MT1M, MT1X, NUCB2, PLAU, PSMD2, PXDN, RNASE2, RNASE4, S100A6, SDF2L1, SKIC8, SLC75A1, SNX11, TENT5A, WARS1, ZBTB38

Decreased expression (24):
- ABAT (4-aminobutyrate aminotransferase)
- ATP1B3 (ATPase Na+/K+ transporting subunit beta 3)
- AZGP1 (alpha-2-glycoprotein 1, zinc-binding)
- CA12 (carbonic anhydrase 12)
- CADM1 (cell adhesion molecule 1)
- CAPZB (capping actin protein of muscle Z-line subunit beta)
- CLEC2B (C-type lectin domain family 2 member B)
- FABP5 (fatty acid binding protein 5)
- GATA3 (GATA binding protein 3)
- HEATR1 (HEAT repeat containing 1)
- HLA-DPA1 (major histocompatibility complex, class II, DP alpha 1)
- HLA-DQA1 (major histocompatibility complex, class II, DQ alpha 1)
- IQGAP2 (IQ motif containing GTPase activating protein 2)
- LRIG1 (leucine rich repeats and immunoglobulin like domains 1)
- MAFB (MAF bZIP transcription factor B)
- NMU (neuromedin U)
- PALMD (palmdelphin)
- RAI14 (retinoic acid induced 14)
- RXRA (retinoid X receptor alpha)
- SCGB2A2 (secretoglobin family 2A member 2)
- SLC16A1 (solute carrier family 16 member 1)
- SOX11 (SRY-box transcription factor 11)
- STC2 (stanniocalcin 2)
- ZFP36L1 (ZFP36 like 1 zinc finger CCCH-type)
